# CPC018 A375 6H-wortmannin-10.0

Organism: Homo sapiens
Source: Enrichr library LINCS L1000 Chem Pert
Set type: genes differentially expressed after treatment with a drug or compound
Resource: https://clue.io/

Up-regulated or higher (128):
- TBXA2R (thromboxane A2 receptor)
- CRBN (cereblon)
- POU5F1P4 (POU class 5 homeobox 1 pseudogene 4)
- KIF22 (kinesin family member 22)
- CAMK1G (calcium/calmodulin dependent protein kinase IG)
- CMAS (cytidine monophosphate N-acetylneuraminic acid synthetase)
- CRAT (carnitine O-acetyltransferase)
- ATG10 (autophagy related 10)
- RHOV (ras homolog family member V)
- DICER1 (dicer 1, ribonuclease III)
- DPY19L1 (dpy-19 like C-mannosyltransferase 1)
- ARF1 (ARF GTPase 1)
- NOTCH1 (notch receptor 1)
- ACTL8 (actin like 8)
- AURKA (aurora kinase A)
- NR3C1 (nuclear receptor subfamily 3 group C member 1)
- ALG12 (ALG12 alpha-1,6-mannosyltransferase)
- NNT (nicotinamide nucleotide transhydrogenase)
- TANC2 (tetratricopeptide repeat, ankyrin repeat and coiled-coil containing 2)
- CFH (complement factor H)
- NOSIP (nitric oxide synthase interacting protein)
- ARF6 (ARF GTPase 6)
- HOXA1 (homeobox A1)
- PRG4 (proteoglycan 4)
- RAP1GAP (RAP1 GTPase activating protein)
- H2BC8 (H2B clustered histone 8)
- CDK17 (cyclin dependent kinase 17)
- DAZAP2 (DAZ associated protein 2)
- ARC (activity regulated cytoskeleton associated protein)
- SMC1A (structural maintenance of chromosomes 1A)
- VAV3 (vav guanine nucleotide exchange factor 3)
- PSMB5 (proteasome 20S subunit beta 5)
- ATP2C1 (ATPase secretory pathway Ca2+ transporting 1)
- OR2S2 (olfactory receptor family 2 subfamily S member 2)
- CHRNG (cholinergic receptor nicotinic gamma subunit)
- CADM4 (cell adhesion molecule 4)
- AKAP13 (A-kinase anchoring protein 13)
- DERA (deoxyribose-phosphate aldolase)
- ALDH3A2 (aldehyde dehydrogenase 3 family member A2)
- ELAVL1 (ELAV like RNA binding protein 1)
- ADM (adrenomedullin)
- PMM2 (phosphomannomutase 2)
- GABRA3 (gamma-aminobutyric acid type A receptor subunit alpha3)
- B9D2 (B9 domain containing 2)
- RUVBL1 (RuvB like AAA ATPase 1)
- ZNF451 (zinc finger protein 451)
- ART1 (ADP-ribosyltransferase 1)
- RBM6 (RNA binding motif protein 6)
- SPACA9 (sperm acrosome associated 9)
- MAT2A (methionine adenosyltransferase 2A)
- SEC63 (SEC63 protein translocation regulator)
- CLEC4M (C-type lectin domain family 4 member M)
- RHO (rhodopsin)
- GLUL (glutamate-ammonia ligase)
- QKI (QKI, KH domain containing RNA binding)
- EPHA3 (EPH receptor A3)
- PPFIBP2 (PPFIB scaffold protein 2)
- GTPBP1 (GTP binding protein 1)
- TLCD3A (TLC domain containing 3A)
- DYRK1B (dual specificity tyrosine phosphorylation regulated kinase 1B)
- ARHGEF15 (Rho guanine nucleotide exchange factor 15)
- CAPN10 (calpain 10)
- FAM13B (family with sequence similarity 13 member B)
- PTK2B (protein tyrosine kinase 2 beta)
- CLDN15 (claudin 15)
- CYP2C9 (cytochrome P450 family 2 subfamily C member 9)
- NOS3 (nitric oxide synthase 3)
- GTF2H3 (general transcription factor IIH subunit 3)
- TALDO1 (transaldolase 1)
- CCDC22 (CCC complex scaffolding subunit CCDC22)
- SYNGR3 (synaptogyrin 3)
- PKP3 (plakophilin 3)
- NR0B2 (nuclear receptor subfamily 0 group B member 2)
- TGFB2 (transforming growth factor beta 2)
- NFATC3 (nuclear factor of activated T cells 3)
- EDEM2 (ER degradation enhancing alpha-mannosidase like protein 2)
- GNLY (granulysin)
- FOXG1 (forkhead box G1)
- KCNN1 (potassium calcium-activated channel subfamily N member 1)
- HNF4G (hepatocyte nuclear factor 4 gamma)
- IPPK (inositol-pentakisphosphate 2-kinase)
- NR0B1 (nuclear receptor subfamily 0 group B member 1)
- ZNF512B (zinc finger protein 512B)
- ARHGEF16 (Rho guanine nucleotide exchange factor 16)
- CCND1 (cyclin D1)
- BRD2 (bromodomain containing 2)
- DHX9 (DExH-box helicase 9)
- GPR161 (G protein-coupled receptor 161)
- APOE (apolipoprotein E)
- DUS1L (dihydrouridine synthase 1 like)
- CDK12 (cyclin dependent kinase 12)
- CFLAR (CASP8 and FADD like apoptosis regulator)
- PDHX (pyruvate dehydrogenase complex component X)
- MPC2 (mitochondrial pyruvate carrier 2)
- CEP72 (centrosomal protein 72)
- EDNRB (endothelin receptor type B)
- ARID5B (AT-rich interaction domain 5B)
- HSD17B11 (hydroxysteroid 17-beta dehydrogenase 11)
- B4GALT4 (beta-1,4-galactosyltransferase 4)
- JPT2 (Jupiter microtubule associated homolog 2)
- ATF2 (activating transcription factor 2)
- ENTPD6 (ectonucleoside triphosphate diphosphohydrolase 6)
- BRS3 (bombesin receptor subtype 3)
- CNMD (chondromodulin)
- CCDC106 (coiled-coil domain containing 106)
- SYK (spleen associated tyrosine kinase)
- ADD1 (adducin 1)
- HTRA2 (HtrA serine peptidase 2)
- APPBP2 (amyloid beta precursor protein binding protein 2)
- CETN1 (centrin 1)
- ATP5F1D (ATP synthase F1 subunit delta)
- HLA-C (major histocompatibility complex, class I, C)
- GZMA (granzyme A)
- ARHGAP12 (Rho GTPase activating protein 12)
- CSHL1 (chorionic somatomammotropin hormone like 1)
- TMCO1 (transmembrane and coiled-coil domains 1)
- CYP17A1 (cytochrome P450 family 17 subfamily A member 1)
- TAOK2 (TAO kinase 2)
- TCERG1 (transcription elongation regulator 1)
- DST (dystonin)
- DENR (density regulated re-initiation and release factor)
- CRADD (CARD and death domain containing adaptor protein)
- AQP1 (aquaporin 1 (Colton blood group))
- CCL25 (C-C motif chemokine ligand 25)
- COX5A (cytochrome c oxidase subunit 5A)
- GREM2 (gremlin 2, DAN family BMP antagonist)
- CHRNA3 (cholinergic receptor nicotinic alpha 3 subunit)
- CTBP1 (C-terminal binding protein 1)

Down-regulated or lower (88):
- ABHD6 (abhydrolase domain containing 6, acylglycerol lipase)
- ACOT7 (acyl-CoA thioesterase 7)
- ACTL7A (actin like 7A)
- ADCY9 (adenylate cyclase 9)
- AGFG2 (ArfGAP with FG repeats 2)
- AOAH (acyloxyacyl hydrolase)
- ARSL (arylsulfatase L)
- ASS1 (argininosuccinate synthase 1)
- ATF7IP (activating transcription factor 7 interacting protein)
- ATP5MJ (ATP synthase membrane subunit j)
- ATP6V0C (ATPase H+ transporting V0 subunit c)
- ATP6V1D (ATPase H+ transporting V1 subunit D)
- ATXN1 (ataxin 1)
- B3GALT1 (beta-1,3-galactosyltransferase 1)
- BATF (basic leucine zipper ATF-like transcription factor)
- BCLAF1 (BCL2 associated transcription factor 1)
- C14orf93 (chromosome 14 open reading frame 93)
- C1orf56 (chromosome 1 open reading frame 56)
- CACNA1I (calcium voltage-gated channel subunit alpha1 I)
- CACNG1 (calcium voltage-gated channel auxiliary subunit gamma 1)
- CALM1 (calmodulin 1)
- CCL18 (C-C motif chemokine ligand 18)
- CCNP (cyclin P)
- CD163 (CD163 molecule)
- CD320 (CD320 molecule)
- CHEK2 (checkpoint kinase 2)
- CHRNA4 (cholinergic receptor nicotinic alpha 4 subunit)
- CLDN11 (claudin 11)
- CLUL1 (clusterin like 1)
- CNOT4 (CCR4-NOT transcription complex subunit 4)
- COPB2 (coat protein complex I subunit beta 2)
- CTTN (cortactin)
- CYP1A1 (cytochrome P450 family 1 subfamily A member 1)
- CYP1A2 (cytochrome P450 family 1 subfamily A member 2)
- DMC1 (DNA meiotic recombinase 1)
- DNAH17 (dynein axonemal heavy chain 17)
- DNPH1 (2'-deoxynucleoside 5'-phosphate N-hydrolase 1)
- DRC4 (dynein regulatory complex subunit 4)
- EED (embryonic ectoderm development)
- EHBP1 (EH domain binding protein 1)
- ELAVL4 (ELAV like RNA binding protein 4)
- ELSPBP1 (epididymal sperm binding protein 1)
- EPS8L1 (EPS8 signaling adaptor L1)
- FIRRM (FIGNL1 interacting regulator of recombination and mitosis)
- FRS3 (fibroblast growth factor receptor substrate 3)
- GABRQ (gamma-aminobutyric acid type A receptor subunit theta)
- GAS7 (growth arrest specific 7)
- GATA3 (GATA binding protein 3)
- GP2 (glycoprotein 2)
- GRM5 (glutamate metabotropic receptor 5)
- GTF2H4 (general transcription factor IIH subunit 4)
- HAUS7 (HAUS augmin like complex subunit 7)
- HLA-DMA (major histocompatibility complex, class II, DM alpha)
- HSPG2 (heparan sulfate proteoglycan 2)
- HSPH1 (heat shock protein family H (Hsp110) member 1)
- HTR2C (5-hydroxytryptamine receptor 2C)
- HTR3A (5-hydroxytryptamine receptor 3A)
- IFNA2 (interferon alpha 2)
- IGFBP1 (insulin like growth factor binding protein 1)
- IGLV2-23 (immunoglobulin lambda variable 2-23)
- IGSF3 (immunoglobulin superfamily member 3)
- IKBKE (inhibitor of nuclear factor kappa B kinase subunit epsilon)
- IL12A (interleukin 12A)
- IPO13 (importin 13)
- KRT31 (keratin 31)
- LINC00574 (long independently transcribed non-coding RNA 574)
- LINC01565 (long independently transcribed non-coding RNA 1565)
- MSH6 (mutS homolog 6)
- MYO1F (myosin IF)
- NGRN (neugrin, neurite outgrowth associated)
- NOP14-AS1 (NOP14 antisense RNA 1)
- NPAS2 (neuronal PAS domain protein 2)
- NPRL2 (NPR2 like, GATOR1 complex subunit)
- OR10J1 (olfactory receptor family 10 subfamily J member 1)
- PARM1 (prostate androgen-regulated mucin-like protein 1)
- PDLIM1 (PDZ and LIM domain 1)
- PIERCE1 (piercer of microtubule wall 1)
- PIGB (phosphatidylinositol glycan anchor biosynthesis class B)
- POP4 (POP4 ribonuclease P/MRP subunit)
- POU2F2 (POU class 2 homeobox 2)
- PPP2R5D (protein phosphatase 2 regulatory subunit B'delta)
- PRB1 (proline rich protein BstNI subfamily 1)
- PRL (prolactin)
- SMYD3 (SET and MYND domain containing 3)
- TAPBPL (TAP binding protein like)
- TIMM9 (translocase of inner mitochondrial membrane 9)
- TJP1 (tight junction protein 1)
- TMEM258 (transmembrane protein 258)
